CPC004 HA1E 24H-geldanamycin-10.0
Homo sapiens, Enrichr library LINCS L1000 Chem Pert

Set type: genes differentially expressed after treatment with a drug or compound
Resource: https://clue.io/

Up-regulated or higher (120):
PID1, NPM3, RNF34, TCP10L3, CUL5, G3BP2, SYNRG, CD33, AHCYL2, OSM, CRK, PSME2, FAM30A, RBCK1, INTS9, HSPH1, RPN1, PRG4, ZWINT, NRG1, CCT6A, NCR1, ALDH9A1, DECR2, KRT31,
DEFB126, IFI44L, PDE3B, POLR2I, FBXO9, CSGALNACT2, NR0B2, GPATCH3, JAK3, P2RY2, CLEC1B, RTN3, NPM1, HSP90B1, HUNK, FZD9, CD163, ZNF492, BCL11A, INVS, EID1, PLA2G2E, TGM3, KLHL27, NPRL3,
ZNF586, FMR1, IMPG1, HAVCR1, MTA1, CLEC16A, P2RY14, PTGES, ZNF83, PRMT8, QTRT2, CYTH1, MCOLN1, NR0B1, SMG7-AS1, SMYD3, LAMP2, MSX1, CAPN1, EHD2, LEPR, AURKA, COX7B, MELK, ACTL7A,
COA1, PPP2R3B, CYP2E1, SUGCT, TAPBPL, BSPRY, MACF1, DACT1, GRM4, ITGA8, OLFML2B, BTF3P11, AIMP1, TG, DICER1, GPER1, IPPK, VCAM1, AKR7A2, TADA3, ADD3, DTNA, FZR1, IDH3A, DDX19A,
TAF7L, IGHM, COX7A2, DDR2, NREP, DVL1, GPATCH1, TBC1D1, ITGA4, DTL, PHC1, MTF2, IMPDH1, MEAK7, NPAS1, CALCRL, JAM2, FERMT2, IL17RC, TAX1BP1

Down-regulated or lower (213):
AAGAB, AASS, ABCA6, ABCB6, ACACB, ACKR1, ACSBG1, ACTG1, ADAM20, ADAP2, ADCY2, ADCY3, ADSS2, AGAP2, AICDA, AKAP13, AKR1C3, AKT1, ANKRA2, ANXA11, AP1M2, AP3D1, APBB2, APC2, AQP1,
ARF1, ARHGAP32, ARHGAP33, ARHGEF2, ARID5B, ARL4D, ARMC9, ARPC2, ASMTL, ATF4, ATG10, ATP2C1, ATP5MJ, ATRAID, ATXN2L, B9D2, BAHCC1, BCKDHB, BCLAF1, BGN, BHMT, BIN1, BLZF1, BNC2, BTC,
BTG2, BTN2A2, C11orf71, C14orf93, C2, CACNB1, CACNB2, CACNG4, CACNG5, CADM1, CADM3, CALD1, CAPG, CAPZA2, CARMIL1, CASKIN2, CCDC59, CCL11, CCL18, CCL5, CD36, CDC14B, CDC25A, CDC40, CDK13,
CDKN2D, CELSR3, CENPS, CEP72, CEP97, CFLAR, CHD7, CHD8, CHPF2, CHRNA3, CHRNA4, CHRNA9, CHST3, CIZ1, CLDN7, CLEC7A, CLN8, COIL, COL19A1, COPS3, CPNE6, CREM, CRYBB2P1, CTTN, DBP,
DCHS1, DDR1, DDX31, DDX3Y, DICER1, DKK3, DNAI2, DNAJC12, DNAJC4, DOC2B, DOCK6, DOCK9, DRAM1, DUSP22, EDN2, EHMT1, EIF2B3, EIF3M, EIF5A, ELOC, ENDOU, EPS8L2, ESRRA, ESS2, ETNK1,
F11R, FAM149B1, FBXW4, FCGR2C, FGF5, FNDC3A, FNDC4, GADD45B, GALNT1, GART, GGA1, GH1, GNPDA1, GORASP2, GPR22, GRN, GYPA, HBB, HCN2, HEBP1, HEMK1, HLA-DMA, HOMER2, HS3ST1, HSPG2,
IKBKE, IL27RA, KNOP1, LDB3, LHFPL6, LHX2, LPGAT1, MAP1LC3B, MAPKAPK2, MYO10, N4BP2L2-IT2, NALF1, NALF2, NIPSNAP1, NOLC1, NOSIP, NPAT, NR3C1, OGFRL1, PCLAF, PIGB, PIK3C2B, PLP1, PLXNA1, PPARG,
PRCP, PSMD9, PTGES, PTPN1, PXN, PYGL, REX1BD, RFX5, RNH1, SH3BP5, SKIC2, SLC25A5, SLC5A6, SMNDC1, SORBS3, SPAG7, ST3GAL5, TENT4A, TMCO1, TRIB1, TSPAN4, TWF2, UBE2J1, UTP25, WNT6,
XBP1, ZNF839, ZNF84, ZNF93, ZNHIT1, ZNRF4, ZP2, ZPBP, ZRSR2, ZSCAN12, ZSCAN16, ZYX, ZZEF1
